Gene set: CPC006 SW948 6H-emetine dihydrochloride hydrate (74)-0.63
Species: Homo sapiens
Database: Enrichr library LINCS L1000 Chem Pert
Set type: genes differentially expressed after treatment with a drug or compound
Resource: https://clue.io/

Up-regulated or higher (94):
AASS, ABCA5, ADRB3, AKR1A1, ANKRA2, AP1M2, ARHGAP28, ARHGEF2, ARID5B, ARPC2, ART1, ASB4, ASIC2, ASXL2, ATF4, ATG9A, ATP11A, ATP5F1D, ATP6V0E1, ATXN10, BABAM2, BCKDK, BCL10, BID, BLVRB,
BRF2, C6orf62, CACNB3, CALM1, CAPZA2, CARMIL1, CCHCR1, CCND2, CDKN1C, CENPS, CEP85, CERS4, CHST3, CLDN7, CMAS, CREB3L1, CXXC1, DDX28, DKK3, DNAI2, DNASE1L1, EBAG9, EDEM3, EGF, EI24,
EIF5B, FBLN1, GAS2, GINS2, GNAT1, GPR22, HCG4B, HEBP1, HEMK1, HFE, HOXA10, HSF1, IL21R, INPP5D, INTS3, JPT2, KXD1, LAMB4, NR3C1, NUP188, ODR4, OPRM1, P4HA2, PUDP, RAB3GAP2,
REX1BD, RFC5, RNMT, RREB1, SLC17A7, SLC26A1, SLC35A1, SYK, SZRD1, TCERG1, TMT1A, TRMT5, XBP1, ZNF783, ZNF79, ZNHIT2, ZNHIT3, ZNHIT6, ZSCAN12

Down-regulated or lower (110):
ABHD6, ADK, ALDH3A2, AP3S2, APOBR, APOE, ATP2C1, ATP8B2, BAZ2A, BMAL1, C1orf56, C5, CBLB, CCDC144A, CDKL3, CENPC, CLOCK, CNTN1, CPA4, CPOX, CRY2, CTTN, CYLD, CYP2E1, DBP,
DBR1, DICER1, DVL1, EDA2R, EML3, EPAS1, EPN2, ERC2, EZR, FAM135A, FAM50A, FGFR3, FKBP1A, GDI2, GID8, GRID2, H2BC8, HEPH, HFE, HSPA13, HSPH1, IFT122, IGHM, IMPG2, INF2,
INO80B, ITGA10, ITGB3, KCNK15, KCNK7, KDSR, KERA, KNL1, KRT12, KRT31, LRTM1, MACF1, MAPKAPK5-AS1, MELK, NPEPL1, NQO2, OSER1, PKLR, PLP1, PLS3, PLSCR2, PLXDC1, PLXNA1, PLXNB1, PODXL,
POLR2J, POLR3F, POP4, POP5, PPP1R14B, PRR16, PRX, PTPRA, REEP4, RFPL2, RFX1, RIMS2, RNASEH2A, RPA1, RPL18, RREB1, SERPINB13, SIKE1, SLC22A1, SLC29A1, SLC30A10, SLC38A6, SLC38A7, SLC3A2, SOD2,
SPINK2, SPPL2B, SRGN, SRPK3, SSTR3, STXBP2, SYT11, TMEM97, VCAN, VEGFA
